Gene list: CRCGN015_HEPG2_48H:E15
Species: Homo sapiens
Database: Harmonizome dataset Carcinogenome Chemical Perturbation Carcinogenicity Signatures
Description: bisphenol-a 11.11 um perturbation at 48 h in HEPG2 (Carcinogenome)
Set type: small molecule perturbation
Association: gene-small molecule perturbation associations by differential expression of gene following small molecule perturbation
Measurement: gene expression by L1000 assay

Increased expression (5):
INPP4B, SNX11, LAGE3, GPR171, NR1H2

Decreased expression (17):
CXADR, PRPF4, PSMD10, CPSF4, TFRC, SLC5A6, PDZD2, LAPTM4A, CSRP2, FIG4, CYB5R2, MAFF, DPYSL2, BCL11A, MARK1, TAF2, GINS1
